# Following Conditional Smarca4 Brg GSE88967 1

Organism: Mus musculus
Source: Enrichr library RNAseq Automatic GEO Signatures Mouse
Set type: genes differentially expressed between conditions of a GEO RNA-seq study

Up-regulated or higher (250):
Ldhb, Zfp960, Gm13230, Myrf, Plcb4, Tex30, Phf11d, Gca, Thoc1, Vwa5a, Msmo1, Zfp987, Camk1d, Lrrc31, Fam76b, Sfrp2, Foxr2, Scai, Lrrc18, Gpx2, Gulp1, Zfp984, Ppp2r5c, Eif5a2, Ormdl1,
Cacybp, Crisp1, Gm3739, Llph-ps2, Gm28439, Mrpl1, Gm14421, Gstm2, Cript, Zfp945, Trh, Igsf21, Coro2b, Vbp1, Zfp979, Cd2ap, Zfp944, Septin6, Atl2, CH25-588N10.2, Pde8a, Nfe2l3, B3gnt5, Ccne2, Katnbl1,
Rpl22l1, Larp7, Brca2, Fam162a, Osgepl1, Prps2, Cd38, Pde5a, U2surp, Gm13147, Cep70, Pnma2, Luc7l3, Gm14419, Dph6, Fam111a, Gm13461, Oas1a, Lancl2, Trps1, Zfp386, Mal2, Zfp534, Ankrd12, Znf41-ps,
1110059E24Rik, Zfp946, Gm10330, Prune2, Gm5141, Adgrv1, Ssb, Zfp997, Zfc3h1, Zfp640, Ankmy2, Carnmt1, Orc4, Syt14, Esco2, Zfp970, Kif20b, Pik3c2a, Gm10323, Gm3752, Tspan6, Kyat3, Slc15a2, Cnpy1, Atp1b1,
A2m, Mapk8, Dmxl1, Gm3512, Gtf2a2, Snrnp48, GM28048, Gm14411, Ice2, Cenpk, Uchl3, Zfp759, Rpl15-ps3, Ap3s1, BC067074, Ildr1, Gm14418, Slc25a13, RP23-316L10.2, Zfp930, Sycp3, Taf1d, Prelid2, Pnrc2, Gm4631,
Stat4, Zfp459, Gm8281, Tma7, Mymx, Psat1, Zfp985, Gm2004, Zfp980, Rps13-ps1, Lrrc34, Dek, Med7, Ndrg1, Fut9, Kit, Cobl, Nxt2, Pabir2, C1d, Tpp2, Satb1, Esf1, Map7d3, Aoah,
Tm6sf1, Zfp988, Plag1, Lrp8, Rabgap1l, Cnep1r1, Samtor, Scoc, Plekhg1, Ccdc18, Zfp280c, Hdgfl3, Zfp971, Rpp30, Pdcd5-ps, Zfp975, Slfn9, Rpl9-ps6, AI987944, Gm14403, Hikeshi, Gna14, Cth, Cetn3, Galnt3,
Pdcd10, Zfp942, Zfp273, Sgo2a, Gm4332, Pir, Lcorl, Zfp991, Zfp998, Lsm5, Spta1, Pde9a, Zfp157, Mtdh, Zfp931, Lrriq4, Ell2, Pcna-ps2, Calca, Prpf39, Zfp326, Chm, Cdkn1c, Pclaf, Gm5796,
Ccdc88a, Mllt3, Csrnp3, Laptm5, Sfrp1, Nhs, Gm10406, Dpys, Pfkp, Plch1, Zfp72, Tank, Gm10705, Gmnn, Mbip, Fabp5, Upf3b, Hat1, Pou2f3, Hdx, Nr0b1, Zfp966, Zfp277, Emc2, Pls1,
Nbn, Dapp1, Sub1, Sh3gl2, Resf1, Man2a1, Ferry3, Nlrp4f, Lpl, Naa20, Gm14326, Iqcb1, Ttc21b, Cd24a, Rps12l1, Neil3, Mis18bp1, Bcat1, Ivns1abp, Fgf15, Smarca4, Depdc1a, Ly75, Pde3b, Aasdhppt

Down-regulated or lower (250):
Abhd14a, AC152063.15, Acads, Acta2, Adamtsl4, Adcy6, Aebp1, Agap3, Ago1, Akt1s1, Aldh4a1, Angptl2, Ankrd13b, Ap3b2, Apoe, Arhgap42, Arhgef1, Arhgef19, Atp13a2, AU015836, Avpi1, Axl, B4galt2, Bbc3, Bcl9l,
Bicdl1, Bmp1, Ca2, Cabp7, Cacnb3, Cad, Calcoco2, Capn15, Caskin2, Cbx4, Ccn1, Cdk2ap1rt, Cep170b, Chd3, Chtf18, Cldn3, Clip2, Col12a1, Col1a1, Col1a2, Col3a1, Col5a1, Col6a1, Col6a2, Col6a3,
Crlf1, Crtc3, Csk, Ctdsp1, Cuedc1, Cul7, Dcaf4, Dchs1, Dctn1, Ddr1, Dgcr2, Dhx34, Dmrt1, Dmrt3, Dscaml1, Dtx2, Dusp5, Dvl1, Ecm1, Efemp2, Emilin1, Eng, Ephb4, Epop, Erdr1x,
Esrp2, Exoc7, Exosc5, Fam234a, Fam53c, Fbln2, Fbxo31, Fbxw9, Fgfbp1, Fzd2, Gaa, Gas2l1, Rgs16, Gfer, Gigyf1, Gm12435, Gm13040, Gm15725, Gm28539, Gm43552, Gm44790, Gm5903, Gm6361, Gm8108, Gm8203,
Gpx4, Grwd1, Gsn, Gss, Hecw2, Hkdc1, Homer3, Hoxd12, Hs6st1, Ier2, Igf2bp1, Il4ra, Inhba, Insm1, Islr2, Itgb4, Itpr3, Jag2, Junb, Klf16, Klf2, Lamb2, Ldb1, Lemd2, Lgals1,
Lix1, Lmna, Loxl3, Lrrn4, Lrp1, Ltbp2, Man2b2, Map3k11, Map7d1, Med13l, Megf8, Mgrn1, Mier2, Mknk2, Mllt6, Mnmip1, Mov10, Mrps12, Mtcl2, Mvp, Myl9, Nbeal2, Ncln, Ndor1, Nme4,
Nodal, Myc, Notch2, Oaf, Palm, Pappa, Pcdhga8, Pcnx3, Pdzd2, Phc2, Pheta1, Phf23, Phldb1, Pik3cd, Pik3r2, Pim1, Pink1, Pkn1, Plod3, Pltp, Pnma6e, Pold1, Porcn, Ppp1r16a, Pramel39-ps,
Pkd1, Prkn, Procr, Prr5, Prrx2, Pxn, Tns1, Rab24, Rarg, Rnpepl1, Rps18-ps6, Rxrb, S1pr2, Sac3d1, Scap, Scrib, Sdc3, Sema3e, Serpine1, Sesn2, Sfn, Sgcb, Sgsm2, Sh2b1, Sh3glb2,
Six1, Skic2, Slc12a4, Slc27a3, Slc29a2, Slc39a3, Slc4a11, Slc4a2, Slc75a1, Snai1, Sox15, Spire2, Spns1, Spry4, Sptbn4, St3gal2, Stoml1, Styx, Synpo, Tap1, Tbc1d10b, Tbx4, Tet3, Tgm2, Thra,
Timp2, Tjap1, Tle5, Tmc6, Tmem43, Tnc, Tnk2, Ttc28, Ttll12, Ttn, Tubb3, Ubxn6, Unc119, Vps18, Vrtn, Wdr18, Wdtc1, Zbtb17, Zfp219, Zfp335, Zfp771, Zfyve1, Zscan4f, Zswim4, Zswim8

Study: GSE88967
